Up-regulated Genes Overlapping Between PRC2 KO At 6 Mon And HD Mouse Models PMID27526204
Mus musculus, Enrichr library HDSigDB Mouse 2021

Study: PMID:27526204
Set type: gene signatures collected for Huntington's disease research
Resource: https://www.hdinhd.org/

Genes (29):
Acy3, Adcyap1, Amn, Bid, Cbx4, Cdc50b, Cdkn2a, Dlx4, Dmrt2, Dsp, Greb1l, Hoxa7, Hoxb5, Hoxb8, Hoxc4, Hoxc5, Hoxd8, Kazald1, Onecut1, Pou4f1, Prdm8, Rprm, Sfmbt2, Tal1, Tnnt2,
Tshz2, Twist1, Vgll2, Wt1
